Gene set: GOT2
Species: Homo sapiens
Database: Harmonizome dataset LINCS L1000 CMAP CRISPR Knockout Consensus Signatures
Description: glutamic-oxaloacetic transaminase 2, mitochondrial. Glutamic-oxaloacetic transaminase is a pyridoxal phosphate-dependent enzyme which exists in cytoplasmic and inner-membrane mitochondrial forms, GOT1 and GOT2, respectively. GOT plays a role in amino acid metabolism and the urea and tricarboxylic acid cycles. The two enzymes are homodimeric and show close homology. Two transcript variants encoding different isoforms have been found for this gene. [provided by RefSeq, Oct 2013] (NCBI Entrez Gene Database, 2806)
Link: https://ncbi.nlm.nih.gov/gene/2806
Set type: gene perturbation
Association: gene-gene associations by differential expression of gene A following perturbation of gene B
Measurement: gene expression by L1000 assay

Increased expression (247):
DLK1, MLPH, CHP1, MBL2, WT1, SIDT2, ENC1, SCG5, MAPKAPK5, LDOC1, SLC38A1, LGALS3BP, ACOT9, COL16A1, CNPY3, KRT19, TNS3, CD320, MARCKSL1, CHST2, STK10, PFN2, CXCL9, RHOBTB3, CAMKK2,
SOCS3, CLDN3, BST2, SEMA3C, NFKBIE, LAMP5, ANXA4, KRT18, LUM, RIN2, CFB, GCH1, NBL1, UBL3, SLC26A2, CCDC92, AKR7A2, PDGFRA, SST, NUPR1, CRISPLD2, MAGED1, BEX3, SPRY1, MATN2,
TPSAB1, CXCL10, PLBD1, EPCAM, MX2, AGR2, TCTA, IGFBP1, MAD1L1, TIMP1, PLAT, ELF4, PLXNA1, PLD3, GMPR, PEG3, COL9A2, UCP2, ANKRD27, ADGRF5, CLEC7A, TYMP, SERPINF1, SMS, KIF1A,
LYPD1, SKIC2, CTSH, TSPYL5, ACSL5, GTF2IRD1, TMEM106C, CLGN, QPCT, CADM1, PMP22, RAP2A, MAGEA3, C1QA, ADAMDEC1, ABCC4, IDO1, KEAP1, MMP19, FTH1, CST3, NXN, ZSCAN18, SMAD7, FIS1,
PCP4, CLDN4, SLC25A15, PRKCZ, SNAI2, ALDH2, AHR, SRD5A1, BRD4, CCNG1, GRSF1, DEK, ASS1, ZNF148, SLC25A24, SMYD2, CCL8, AGRN, CCND3, PRUNE1, OBSL1, CHKB, AMDHD2, MLF1, DYNC1LI2,
NID2, DNAJA3, TBL2, ABCC10, CBS, BTBD3, TAX1BP3, PLXNC1, TSPAN4, STAG2, HLA-DPA1, DRAP1, KRAS, TGFB1, TRAPPC4, WWC3, CTSK, DUSP2, IL7R, WARS1, GOLIM4, MMP2, PGLS, GPNMB, CUL7,
ADSL, PDE10A, C1QB, MOK, LRFN4, MGAT4B, NXF3, ISG15, C2, PTP4A2, FBXO21, WSB2, SPAG16, SGCD, COMP, LRP8, TOMM34, P4HTM, HMG20B, CENPB, MEA1, ZNF331, NR2F6, PDPK1, TSPAN15,
FBLN1, TSKU, MPRIP, TGM2, NIT1, PLXNB2, TENT4A, SLIT2, KCNN2, SLC25A13, TMEM165, ITPR3, EHBP1L1, KLHDC3, IL6, TGOLN2, ZFPM2, SORT1, C11orf24, LIMCH1, SMAD6, AMIGO2, CXCL11, LMNA, DSP,
FOXO4, RAB20, COL3A1, ADARB1, MICAL2, EML3, WFS1, PDGFC, SPATA20, FXYD6, MLST8, MPPED2, CPVL, MTMR2, TSC2, STK26, TRPV2, GBA1LP, PAK1IP1, PDZRN3, TES, QSOX1, LAMB1, LY6E, SUV39H1,
CHKA, PIR, PRKCI, COL6A3, NVL, PDGFRL, VEGFA, BAG2, MT1M, H2AX, FOXA2, TMEM158, G6PD, SRPK1, IFI35, ENPP1, CERK, DEGS1, VEGFB, NHS, DXO, FZD2

Decreased expression (250):
FABP7, CXCL12, CRYBG1, CAV2, BBOX1, AQP3, CRK, CA2, SERPINB2, PDE4B, TNC, CAV1, GLUL, STOM, AQP1, ADM, CASP2, ITGA6, NRN1, SERPINB9, FGFBP1, CSTA, UBXN7, SERPINB5, RARRES1,
GATM, TPM2, AKAP12, SPRR1B, MAL, RGCC, FHL1, CD59, IGFBP2, FBXW7, S100A8, KDSR, PTHLH, KRT13, SLC17A3, TCN1, SLC47A1, VSNL1, CEACAM1, SPRR3, EIF5A, KRT6A, CXCL5, KRT6B, DKK1,
MPO, DEFB1, IFI16, SCEL, ADH1B, IGFBP5, SPTBN1, ABHD17B, SNAP25, RMND1, KRT5, OGA, KRT15, F2R, ALCAM, MT1HL1, EIF2S3, PCSK5, CRYAB, UBE2G2, CAMK2N1, AK4, KHDRBS3, DSG3, TACSTD2,
SLC15A2, ACTA2, TBL1XR1, OXA1L, CDK14, S100A7, DLST, MAN1A1, SERPINB1, DPYS, LRRFIP1, SERPINB3, ABHD6, MDFIC, AREG, TRAM1, ADI1, CEACAM5, CSRP2, NUSAP1, IVNS1ABP, CLCA4, BLNK, HBB, MME,
AGPS, SPRR1A, LTF, HOXC6, NPIPB3, ME2, KLF6, ADD3, ARHGEF6, MSMO1, RBM34, ALDH8A1, SIRPA, SDC1, NDRG2, CLDND1, SH3YL1, BFAR, NR2F2, NFIB, CTNNAL1, CEMIP, RCBTB2, GBA3, MPHOSPH8,
YBX3, MT1H, RHOA, CCN2, XIC, NIBAN1, RHCG, UQCRC2, PI3, PLIN3, SRSF1, PDZK1, KLK13, CYP26B1, S100A9, RPL14, BHMT, ELANE, CIAO3, AKR1B10, KLK10, EFEMP1, CITED2, ELL2, MKI67,
PALLD, STK17A, CAST, DDIT4, HEATR1, DNASE1L3, MT1X, DDR2, GAS1, GLYAT, ALDOB, ANXA2P2, LHFPL6, PELI1, CA12, BAALC, EIF3I, CRIP1, SCGB2A2, AGTR1, PGAM1, TMBIM6, TAF9B, SEL1L3, ABHD4,
DAXX, CLDN8, CD27, RBBP4, SLC16A1, CLCA2, SLC27A2, ZFP36L2, MT1G, FMO1, RNF125, RIDA, MICB, HOPX, MED6, ELK3, CHRDL1, LRRC37A3, B3GNT2, TMOD3, DHRS9, RSL1D1, TMEM47, MKNK2, PTPRZ1,
SHMT1, EXOC5, RHOH, DNTT, SLC2A5, ASPH, TRIM29, CD58, RPS26, LITAF, CD200, ACKR3, ZMAT3, THY1, TRIM22, RFC2, OSGEPL1, MS4A3, RAB4A, HACD3, MCAM, NKX2-1, ECM1, MYO1B, CTSS,
NHERF1, AOX1, CARHSP1, CYP27B1, CHMP1B, IL18, INSR, QRSL1, TFPI, DNAJB9, CYP2E1, IL1RN, GABPB1, COL15A1, H2BC5, RNASE2, SALL1, EAF2, FGF13, GSTA1, BHMT2, TMPRSS11D, CLDN10, ZNF589, CDH13
